Organism: Homo sapiens
Source: Harmonizome dataset Tahoe Therapeutics Tahoe 100M Perturbation Atlas
Set type: drug perturbation
Association: gene-drug perturbation associations by differential expression of gene following drug perturbation
Measurement: gene expression by RNA-seq

Increased expression (100):
HSP90AB1 COL6A3 FNDC3B EGFR LOXL2 MYH9 PCBP2 CADM1 COL5A1 SLC2A1 EXT1 TRIO MSN GRB10 TNS3 NFE2L1 TPM3 RPL3 PKM DGKD GNPDA1 TPM4 CENPF ACTN1 APP
MAP4K4 ZMIZ1 ATP13A3 ZC3HAV1 LPP RPS18 ENO1 POTEF PLOD2 SDK1 VEGFA NPM1 EEF2 ZCCHC7 CALR HIPK2 MYO1B PPP1R15A KCNMA1 ENO2 MYOF NAV2 P4HB SAMD4A AXL
SEPTIN9 TNIP1 MCL1 SMAD3 HLA-A YEATS2 KMT2C B2M CORO1C COG5 BNIP3L NR3C1 FAM219A ZSWIM6 FLNA JARID2 ANKRD11 PDIA6 CXCL8 YWHAG P4HA1 ACBD3 PICALM CTNND1 ETS1
SLC2A3 SUPT5H HIVEP2 SEC24A KYNU UBA6 HNRNPA1 MIDEAS LDHA ITGA3 RPS6KC1 STC2 SRRM2 GYS1 EIF4G2 SRP54 YBX1 DNAJC25 DDIT4 GNAI3 MB21D2 DYNC1H1 TMEM39A SLC7A5 TNRC18

Decreased expression (100):
- GAPDH (glyceraldehyde-3-phosphate dehydrogenase)
- HSPA5 (heat shock protein family A (Hsp70) member 5)
- NALF1 (NALCN channel auxiliary factor 1)
- TMSB10 (thymosin beta 10)
- SLC7A11 (solute carrier family 7 member 11)
- CD44 (CD44 molecule (IN blood group))
- PDE4D (phosphodiesterase 4D)
- RPLP1 (ribosomal protein lateral stalk subunit P1)
- SEMA3A (semaphorin 3A)
- ASPH (aspartate beta-hydroxylase)
- DST (dystonin)
- HLA-B (major histocompatibility complex, class I, B)
- TPT1 (tumor protein, translationally-controlled 1)
- RPL28 (ribosomal protein L28)
- MDM2 (MDM2 proto-oncogene)
- VIM (vimentin)
- ITGA2 (integrin subunit alpha 2)
- VDAC1 (voltage dependent anion channel 1)
- FN1 (fibronectin 1)
- LMAN1 (lectin, mannose binding 1)
- EIF1 (eukaryotic translation initiation factor 1)
- S100A10 (S100 calcium binding protein A10)
- MBD5 (methyl-CpG binding domain protein 5)
- RPL34 (ribosomal protein L34)
- ZBTB20 (zinc finger and BTB domain containing 20)
- RPLP0 (ribosomal protein lateral stalk subunit P0)
- SMURF2 (SMAD specific E3 ubiquitin protein ligase 2)
- AUTS2 (activator of transcription and developmental regulator AUTS2)
- OR51B5 (olfactory receptor family 51 subfamily B member 5)
- EMP1 (epithelial membrane protein 1)
- AP3B1 (adaptor related protein complex 3 subunit beta 1)
- MT2A (metallothionein 2A)
- RPS6 (ribosomal protein S6)
- TNNC1 (troponin C1, slow skeletal and cardiac type)
- PTCHD4 (patched domain containing 4)
- CALN1 (calneuron 1)
- FUS (FUS DNA/RNA binding protein)
- ANTXR2 (ANTXR cell adhesion molecule 2)
- ITGB3BP (integrin subunit beta 3 binding protein)
- RRBP1 (ribosome binding protein 1)
- NLGN1 (neuroligin 1)
- TGFBI (transforming growth factor beta induced)
- NIBAN1 (niban apoptosis regulator 1)
- CHCHD2 (coiled-coil-helix-coiled-coil-helix domain containing 2)
- HSP90B1 (heat shock protein 90 beta family member 1)
- MAP1LC3B (microtubule associated protein 1 light chain 3 beta)
- TAF1D (TATA-box binding protein associated factor, RNA polymerase I subunit D)
- OSMR (oncostatin M receptor)
- RPS8 (ribosomal protein S8)
- RPS24 (ribosomal protein S24)
- ASNS (asparagine synthetase (glutamine-hydrolyzing))
- RPL12 (ribosomal protein L12)
- IQCJ-SCHIP1 (IQCJ-SCHIP1 readthrough)
- SMC4 (structural maintenance of chromosomes 4)
- STK17A (serine/threonine kinase 17a)
- NUCKS1 (nuclear casein kinase and cyclin dependent kinase substrate 1)
- CCSER2 (coiled-coil serine rich protein 2)
- LYPD6B (LY6/PLAUR domain containing 6B)
- RPL19 (ribosomal protein L19)
- ARF1 (ARF GTPase 1)
- APBB2 (amyloid beta precursor protein binding family B member 2)
- TPTE (transmembrane phosphatase with tensin homology)
- RPLP2 (ribosomal protein lateral stalk subunit P2)
- FTL (ferritin light chain)
- RFX8 (regulatory factor X8)
- RPL35A (ribosomal protein L35a)
- S100A6 (S100 calcium binding protein A6)
- CANX (calnexin)
- GPHN (gephyrin)
- DTNA (dystrobrevin alpha)
- RPL27A (ribosomal protein L27a)
- HMGA2 (high mobility group AT-hook 2)
- ANXA2 (annexin A2)
- GLCCI1 (glucocorticoid induced 1)
- RPS27A (ribosomal protein S27a)
- SUMF1 (sulfatase modifying factor 1)
- ITPR2 (inositol 1,4,5-trisphosphate receptor type 2)
- H3-3B (H3.3 histone B)
- MORF4L1 (mortality factor 4 like 1)
- NCOA7 (nuclear receptor coactivator 7)
- FER (FER tyrosine kinase)
- S100A9 (S100 calcium binding protein A9)
- WSB1 (WD repeat and SOCS box containing 1)
- TMEM263 (transmembrane protein 263)
- RACK1 (receptor for activated C kinase 1)
- AOPEP (aminopeptidase O (putative))
- RPS16 (ribosomal protein S16)
- SIPA1L1 (signal induced proliferation associated 1 like 1)
- NAP1L1 (nucleosome assembly protein 1 like 1)
- RPL37A (ribosomal protein L37a)
- SEC61G (SEC61 translocon subunit gamma)
- RPL23 (ribosomal protein L23)
- EHBP1 (EH domain binding protein 1)
- TUBB (tubulin beta class I)
- YWHAB (tyrosine 3-monooxygenase/tryptophan 5-monooxygenase activation protein beta)
- HSPA13 (heat shock protein family A (Hsp70) member 13)
- LCORL (ligand dependent nuclear receptor corepressor like)
- LOX (lysyl oxidase)
- PTMA (prothymosin alpha)
- CARS1 (cysteinyl-tRNA synthetase 1)

Gene list: Dapagliflozin ((2S)-1,2-propanediol, hydrate)_H4
Dapagliflozin ((2S)-1,2-propanediol, hydrate) perturbation in H4 cell line (Tahoe Therapeutics)
